Organism: Homo sapiens
Source: Enrichr library LINCS L1000 Chem Pert
Set type: genes differentially expressed after treatment with a drug or compound
Resource: https://clue.io/

Up-regulated or higher (85):
- AASS (aminoadipate-semialdehyde synthase)
- ADH5 (alcohol dehydrogenase 5 (class III), chi polypeptide)
- ALDOB (aldolase, fructose-bisphosphate B)
- AMT (aminomethyltransferase)
- AMZ2 (archaelysin family metallopeptidase 2)
- ANKRD12 (ankyrin repeat domain 12)
- ANXA2P1 (annexin A2 pseudogene 1)
- ANXA2P2 (annexin A2 pseudogene 2)
- AP1M2 (adaptor related protein complex 1 subunit mu 2)
- APBB2 (amyloid beta precursor protein binding family B member 2)
- ARHGAP25 (Rho GTPase activating protein 25)
- ARRB2 (arrestin beta 2)
- ASGR2 (asialoglycoprotein receptor 2)
- ASRGL1 (asparaginase and isoaspartyl peptidase 1)
- B3GALT1 (beta-1,3-galactosyltransferase 1)
- B3GALT4 (beta-1,3-galactosyltransferase 4)
- BNC2 (basonuclin zinc finger protein 2)
- CACFD1 (calcium channel flower domain containing 1)
- CASKIN2 (CASK interacting protein 2)
- CCL25 (C-C motif chemokine ligand 25)
- CCNF (cyclin F)
- CCR3 (C-C motif chemokine receptor 3)
- CCR9 (C-C motif chemokine receptor 9)
- CD81 (CD81 molecule)
- CDHR1 (cadherin related family member 1)
- CLN3 (CLN3 lysosomal/endosomal transmembrane protein, battenin)
- CMKLR1 (chemerin chemokine-like receptor 1)
- CRISP3 (cysteine rich secretory protein 3)
- CRTC3 (CREB regulated transcription coactivator 3)
- CRY2 (cryptochrome circadian regulator 2)
- CSHL1 (chorionic somatomammotropin hormone like 1)
- DICER1 (dicer 1, ribonuclease III)
- DNAH3 (dynein axonemal heavy chain 3)
- EGFR (epidermal growth factor receptor)
- EP300 (EP300 lysine acetyltransferase)
- ERGIC3 (ERGIC and golgi 3)
- ERLIN1 (ER lipid raft associated 1)
- ESR1 (estrogen receptor 1)
- FBXL12 (F-box and leucine rich repeat protein 12)
- FBXW10B (F-box and WD repeat domain containing 10B)
- FOXC2 (forkhead box C2)
- GATA3 (GATA binding protein 3)
- GUCY1B1 (guanylate cyclase 1 soluble subunit beta 1)
- GUCY1B2 (guanylate cyclase 1 soluble subunit beta 2 (pseudogene))
- GYS1 (glycogen synthase 1)
- HEBP1 (heme binding protein 1)
- HEG1 (heart development protein with EGF like domains 1)
- HEMK1 (HemK methyltransferase 1, mitochondrial release factors N(5)-glutamine)
- HLTF (helicase like transcription factor)
- HNF4G (hepatocyte nuclear factor 4 gamma)
- HNRNPA3 (heterogeneous nuclear ribonucleoprotein A3)
- HSP90B1 (heat shock protein 90 beta family member 1)
- HSPH1 (heat shock protein family H (Hsp110) member 1)
- IGHM (immunoglobulin heavy constant mu)
- INAVA (innate immunity activator)
- KCND3 (potassium voltage-gated channel subfamily D member 3)
- KDM4B (lysine demethylase 4B)
- LOC100170939
- LOXL1 (lysyl oxidase like 1)
- MBNL2 (muscleblind like splicing regulator 2)
- MELK (maternal embryonic leucine zipper kinase)
- METTL4 (methyltransferase 4, N6-adenosine)
- NKAPD1 (NKAP domain containing 1)
- NOC2L (NOC2 like nucleolar associated transcriptional repressor)
- NOTCH1 (notch receptor 1)
- PKP3 (plakophilin 3)
- PNLIPRP1 (pancreatic lipase related protein 1)
- POLR1HASP (POLR1H antisense, pseudogene)
- PTK2B (protein tyrosine kinase 2 beta)
- RACK1 (receptor for activated C kinase 1)
- RPAP1 (RNA polymerase II associated protein 1)
- SH3BP5 (SH3 domain binding protein 5)
- SLC27A3 (solute carrier family 27 member 3)
- SMC1A (structural maintenance of chromosomes 1A)
- SPACA9 (sperm acrosome associated 9)
- SYNGR3 (synaptogyrin 3)
- TMEM258 (transmembrane protein 258)
- TSPAN3 (tetraspanin 3)
- USP14 (ubiquitin specific peptidase 14)
- UTP25 (UTP25 small subunit processome component)
- ZNF586 (zinc finger protein 586)
- ZNF839 (zinc finger protein 839)
- ZNF84 (zinc finger protein 84)
- ZP2 (zona pellucida glycoprotein 2)
- ZZEF1 (zinc finger ZZ-type and EF-hand domain containing 1)

Down-regulated or lower (48):
- ENPP1 (ectonucleotide pyrophosphatase/phosphodiesterase 1)
- ZNF83 (zinc finger protein 83)
- DTNA (dystrobrevin alpha)
- ITGA7 (integrin subunit alpha 7)
- PLXNB2 (plexin B2)
- COPS7B (COP9 signalosome subunit 7B)
- ADAMTS7 (ADAM metallopeptidase with thrombospondin type 1 motif 7)
- HBS1L (HBS1 like translational GTPase)
- CD164 (CD164 molecule)
- HUS1 (HUS1 checkpoint clamp component)
- IFT74 (intraflagellar transport 74)
- ALDH9A1 (aldehyde dehydrogenase 9 family member A1)
- NQO2 (N-ribosyldihydronicotinamide:quinone dehydrogenase 2)
- ID4 (inhibitor of DNA binding 4)
- NR4A2 (nuclear receptor subfamily 4 group A member 2)
- PTPN13 (protein tyrosine phosphatase non-receptor type 13)
- DYNC1LI2 (dynein cytoplasmic 1 light intermediate chain 2)
- ARHGAP33 (Rho GTPase activating protein 33)
- ALDOA (aldolase, fructose-bisphosphate A)
- SYNRG (synergin gamma)
- ARID5B (AT-rich interaction domain 5B)
- NRF1 (nuclear respiratory factor 1)
- ZNF821 (zinc finger protein 821)
- PPID (peptidylprolyl isomerase D)
- HAVCR1 (hepatitis A virus cellular receptor 1)
- TMEM230 (transmembrane protein 230)
- MPP3 (MAGUK p55 scaffold protein 3)
- ETAA1 (ETAA1 activator of ATR kinase)
- OGDH (oxoglutarate dehydrogenase)
- CRLF1 (cytokine receptor like factor 1)
- HMOX1 (heme oxygenase 1)
- ATXN10 (ataxin 10)
- NR2E3 (nuclear receptor subfamily 2 group E member 3)
- CDC14B (cell division cycle 14B)
- HAX1 (HCLS1 associated protein X-1)
- HBB (hemoglobin subunit beta)
- PTMA (prothymosin alpha)
- DICER1 (dicer 1, ribonuclease III)
- ZWILCH (zwilch kinetochore protein)
- WSB2 (WD repeat and SOCS box containing 2)
- DIMT1 (DIM1 rRNA methyltransferase and ribosome maturation factor)
- CACNB2 (calcium voltage-gated channel auxiliary subunit beta 2)
- CDK16 (cyclin dependent kinase 16)
- IGHM (immunoglobulin heavy constant mu)
- HUNK (hormonally up-regulated Neu-associated kinase)
- BMP3 (bone morphogenetic protein 3)
- PDE4DIP (phosphodiesterase 4D interacting protein)
- COPS8 (COP9 signalosome subunit 8)

Set: CPC016 MCF7 6H-ag 957-10.0
